Set: CPC016 MCF7 24H-BRD-A75409952 (wortmannin)-10.0
Species: Homo sapiens
Database: Enrichr library LINCS L1000 Chem Pert
Set type: genes differentially expressed after treatment with a drug or compound
Resource: https://clue.io/

Up-regulated or higher (70):
RAD50 ZNF451 NALF2 RREB1 TAF1A IGHM CASP10 LIMK2 SSTR3 IGFBP1 POLD4 ARHGAP35 CCR9 DHX38 COMMD4 EHD2 BIRC2 AOX1 TCTA TP53 RPAP1 PTPRF FASTKD2 JAG2 IFT81
SYNE2 EBP DPT ABHD2 ARHGAP33 LAMB4 ADCY9 ELP4 PNP AAK1 GAR1 CDC45 EN1 ARFGEF1 PPP2R5D TEAD3 TMT1A OPRM1 GYS1 WASHC4 APMAP IGF2BP2 ADAMTS7 DTX2 FRS2
DECR2 SLC26A1 CAPN1 RPL18 PYY CCNA2 RELB SPN ESR1 ITGB5 TDRD3 HUS1 CTSW FUBP1 ASGR2 DENND3 HTR5A CASP6 SLC22A1 SLC3A2

Down-regulated or lower (61):
- ACOT13 (acyl-CoA thioesterase 13)
- ACTB (actin beta)
- ANXA3 (annexin A3)
- APAF1 (apoptotic peptidase activating factor 1)
- ARHGDIB (Rho GDP dissociation inhibitor beta)
- ARHGEF40 (Rho guanine nucleotide exchange factor 40)
- ARMC8 (armadillo repeat containing 8)
- ASB1 (ankyrin repeat and SOCS box containing 1)
- ATP5MJ (ATP synthase membrane subunit j)
- BAD (BCL2 associated agonist of cell death)
- BCAR3 (BCAR3 adaptor protein, NSP family member)
- BTN3A1 (butyrophilin subfamily 3 member A1)
- CD47 (CD47 molecule)
- CD84 (CD84 molecule)
- CD86 (CD86 molecule)
- CDKL5 (cyclin dependent kinase like 5)
- CENPA (centromere protein A)
- CES3 (carboxylesterase 3)
- CIC (capicua transcriptional repressor)
- CLDN9 (claudin 9)
- CNTLN (centlein)
- COL5A1 (collagen type V alpha 1 chain)
- DAXX (death domain associated protein)
- DBN1 (drebrin 1)
- DDR1 (discoidin domain receptor tyrosine kinase 1)
- DDX28 (DEAD-box helicase 28)
- DUSP3 (dual specificity phosphatase 3)
- EIF2B4 (eukaryotic translation initiation factor 2B subunit delta)
- EIF4G1 (eukaryotic translation initiation factor 4 gamma 1)
- ELMO1 (engulfment and cell motility 1)
- ETV3 (ETS variant transcription factor 3)
- FGF18 (fibroblast growth factor 18)
- FGFR2 (fibroblast growth factor receptor 2)
- FRAT2 (FRAT regulator of Wnt signaling pathway 2)
- GFI1B (growth factor independent 1B transcriptional repressor)
- GK (glycerol kinase)
- GMIP (GEM interacting protein)
- GPATCH3 (G-patch domain containing 3)
- GPR25 (G protein-coupled receptor 25)
- GRK3 (G protein-coupled receptor kinase 3)
- GRN (granulin precursor)
- GSTA1 (glutathione S-transferase alpha 1)
- GTF2A1 (general transcription factor IIA subunit 1)
- GUCA2B (guanylate cyclase activator 2B)
- H2AC8 (H2A clustered histone 8)
- H2BC9 (H2B clustered histone 9)
- HAGH (hydroxyacylglutathione hydrolase)
- HAMP (hepcidin antimicrobial peptide)
- HROB (homologous recombination factor with OB-fold)
- MYL9 (myosin light chain 9)
- NRIP1 (nuclear receptor interacting protein 1)
- NUSAP1 (nucleolar and spindle associated protein 1)
- OXCT1 (3-oxoacid CoA-transferase 1)
- PNMT (phenylethanolamine N-methyltransferase)
- PRUNE1 (prune exopolyphosphatase 1)
- PSME2 (proteasome activator subunit 2)
- PTPRJ (protein tyrosine phosphatase receptor type J)
- RPN1 (ribophorin I)
- SNCA (synuclein alpha)
- TFDP1 (transcription factor Dp-1)
- TIMM17B (translocase of inner mitochondrial membrane 17B)
